Organism: Homo sapiens
Source: Harmonizome dataset Tahoe Therapeutics Tahoe 100M Perturbation Atlas
Set type: drug perturbation
Association: gene-drug perturbation associations by differential expression of gene following drug perturbation
Measurement: gene expression by RNA-seq

Increased expression (100):
- NAV2 (neuron navigator 2)
- EEF2 (eukaryotic translation elongation factor 2)
- GPRC5A (G protein-coupled receptor class C group 5 member A)
- HIVEP2 (HIVEP zinc finger 2)
- ITPR1 (inositol 1,4,5-trisphosphate receptor type 1)
- VEGFA (vascular endothelial growth factor A)
- IGFBP3 (insulin like growth factor binding protein 3)
- PCBP2 (poly(rC) binding protein 2)
- STC1 (stanniocalcin 1)
- YBX1 (Y-box binding protein 1)
- CDH13 (cadherin 13)
- SMAD3 (SMAD family member 3)
- KCNMA1 (potassium calcium-activated channel subfamily M alpha 1)
- SEPTIN9 (septin 9)
- KTN1 (kinectin 1)
- RACK1 (receptor for activated C kinase 1)
- GOLGA4 (golgin A4)
- CALR (calreticulin)
- PABPC1 (poly(A) binding protein cytoplasmic 1)
- EGFR (epidermal growth factor receptor)
- CXCL8 (C-X-C motif chemokine ligand 8)
- OPTN (optineurin)
- GFPT1 (glutamine--fructose-6-phosphate transaminase 1)
- SBF2 (SET binding factor 2)
- AKAP12 (A-kinase anchoring protein 12)
- AAK1 (AP2 associated kinase 1)
- SRGAP1 (SLIT-ROBO Rho GTPase activating protein 1)
- MYH9 (myosin heavy chain 9)
- PGM3 (phosphoglucomutase 3)
- MSRB3 (methionine sulfoxide reductase B3)
- RPS12 (ribosomal protein S12)
- GOLGB1 (golgin B1)
- ATF7 (activating transcription factor 7)
- RPL3 (ribosomal protein L3)
- OS9 (OS9 endoplasmic reticulum lectin)
- SLC6A6 (solute carrier family 6 member 6)
- ANKRD11 (ankyrin repeat domain 11)
- HYOU1 (hypoxia up-regulated 1)
- ITCH (itchy E3 ubiquitin protein ligase)
- MINDY2 (MINDY lysine 48 deubiquitinase 2)
- EEF1A1 (eukaryotic translation elongation factor 1 alpha 1)
- DOCK5 (dedicator of cytokinesis 5)
- MARS1 (methionyl-tRNA synthetase 1)
- HNRNPA2B1 (heterogeneous nuclear ribonucleoprotein A2/B1)
- TNFAIP2 (TNF alpha induced protein 2)
- ASCC3 (activating signal cointegrator 1 complex subunit 3)
- SEL1L (SEL1L adaptor subunit of SYVN1 ubiquitin ligase)
- ITSN2 (intersectin 2)
- NACA (nascent polypeptide associated complex subunit alpha)
- BIRC3 (baculoviral IAP repeat containing 3)
- APBB2 (amyloid beta precursor protein binding family B member 2)
- IBTK (inhibitor of Bruton tyrosine kinase)
- MTSS1 (MTSS I-BAR domain containing 1)
- ABTB2 (ankyrin repeat and BTB domain containing 2)
- BACE2 (beta-secretase 2)
- MEF2A (myocyte enhancer factor 2A)
- FAM107B (family with sequence similarity 107 member B)
- HUWE1 (HECT, UBA and WWE domain containing E3 ubiquitin protein ligase 1)
- ANKIB1 (ankyrin repeat and IBR domain containing 1)
- PFKFB4 (6-phosphofructo-2-kinase/fructose-2,6-biphosphatase 4)
- GOSR2 (golgi SNAP receptor complex member 2)
- PYGL (glycogen phosphorylase L)
- BNIP3L (BCL2 interacting protein 3 like)
- HDLBP (high density lipoprotein binding protein)
- TBC1D15 (TBC1 domain family member 15)
- SF3B1 (splicing factor 3b subunit 1)
- CLTC (clathrin heavy chain)
- SCFD1 (sec1 family domain containing 1)
- DSCAM (DS cell adhesion molecule)
- LRBA (LPS responsive beige-like anchor protein)
- SLFN5 (schlafen family member 5)
- PAPOLA (poly(A) polymerase alpha)
- RBPJ (recombination signal binding protein for immunoglobulin kappa J region)
- DNAJC5 (DnaJ heat shock protein family (Hsp40) member C5)
- RHBDF2 (rhomboid 5 homolog 2)
- MKRN1 (makorin ring finger protein 1)
- SOS2 (SOS Ras/Rho guanine nucleotide exchange factor 2)
- PITPNB (phosphatidylinositol transfer protein beta)
- BCAT1 (branched chain amino acid transaminase 1)
- CXCL5 (C-X-C motif chemokine ligand 5)
- COPA (coat protein complex I subunit alpha)
- AKAP9 (A-kinase anchoring protein 9)
- GPATCH2L (G-patch domain containing 2 like)
- RERE (arginine-glutamic acid dipeptide repeats)
- TAF4B (TATA-box binding protein associated factor 4b)
- TNKS (tankyrase)
- UBA6 (ubiquitin like modifier activating enzyme 6)
- NPM1 (nucleophosmin 1)
- FLNA (filamin A)
- PTEN (phosphatase and tensin homolog)
- HEATR5A (HEAT repeat containing 5A)
- DLGAP4 (DLG associated protein 4)
- SMAD4 (SMAD family member 4)
- HNRNPC (heterogeneous nuclear ribonucleoprotein C)
- SEPTIN2 (septin 2)
- GOLGA3 (golgin A3)
- POTEF (POTE ankyrin domain family member F)
- GBE1 (1,4-alpha-glucan branching enzyme 1)
- B2M (beta-2-microglobulin)
- DHX40 (DEAH-box helicase 40)

Decreased expression (100):
NAMPT, GAPDH, CD44, CD55, PDE4D, TMSB10, NCOA7, STAT1, IER3, PITPNC1, FNDC3B, ETV6, PTGS2, ELL2, KDM2A, RAP1B, NHS, RAB27B, GPC6, FTL, ASPH, DST, SIPA1L1, BASP1, DDIT3,
EDIL3, KDM3A, HIF1A, COXFA4L3, LHFPL2, NRG1, PSD3, PTMA, H1-0, HMGA2, ZMYND8, OSMR, WSB1, EGR1, ITGA2, ZNF292, ABCA1, SPRED2, ABL2, RBM39, RUNX2, NFKBIZ, TAS2R14, ANXA2, UGP2,
MAP3K2, PARD3, TMEM263, PTPN12, RICTOR, ATXN1, DPYD, BMERB1, PNRC1, MBD5, UBE2H, PTTG1IP, PNPT1, MT2A, GLIS3, ZNF385D, RAD51B, WDR45B, BRIP1, RNF24, DDX60L, MX2, RAI14, COL12A1, RAB2A,
IL1R1, MYC, GLIPR1, MBNL1, NFE2L2, EREG, SQSTM1, GNAS, LOX, IMMP2L, ARID4B, RBMS3, DHX15, AHNAK, IFI16, SERPINB6, OSBPL3, SEPTIN7, MON2, ZMYM2, KLF6, PLSCR1, LTBP1, IRF2BP2, PHLPP1

Gene list: Levobupivacaine (hydrochloride)_NCI-H1792
Levobupivacaine (hydrochloride) perturbation in NCI-H1792 cell line (Tahoe Therapeutics)
